CRCGN014_HEPG2_3H:A05
Homo sapiens, Harmonizome dataset Carcinogenome Chemical Perturbation Carcinogenicity Signatures

methotrexate 20.68 um perturbation at 3 h in HEPG2 (Carcinogenome)

Set type: small molecule perturbation
Association: gene-small molecule perturbation associations by differential expression of gene following small molecule perturbation
Measurement: gene expression by L1000 assay

Increased expression (169):
CBR3, PPARG, E2F2, PRR15L, CXCL2, MINDY1, BZW2, SUV39H1, GSTZ1, PMM2, TIMM22, NR1H2, CCDC85B, PLS1, VGLL4, ADO, FZD7, CPSF4, MOK, ZNF589, NNT, SRC, PACSIN3, MEST, CYCS,
NT5DC2, CREG1, PLSCR3, RRAGA, AMDHD2, WDTC1, SSBP2, SCRN1, MPIG6B, POLR1A, CDX4, PGM5, CREB1, TSPAN6, AMELY, CYP11A1, RCVRN, GHRH, CHRND, PRDM5, TMEM74B, SIGLEC9, CTSL, CARMIL1, ABCC5,
ASXL3, RXFP3, NPDC1, EGF, ARHGAP28, DCC, LMOD1, CHRM5, COX6A2, PHKG1, FN3K, HOXB8, GATA2, MCHR1, ACKR2, PLEKHF1, GADD45G, MKNK1, FSTL4, PPP1R12B, POU3F3, CALCOCO1, HPSE2, ACTN3, FBXO40,
EYA3, MELK, DCUN1D4, AQP6, SPATA31A3, SKIC8, INHA, IL5, KLHDC3, VAMP7, ALAS1, MCOLN1, HRC, MAGEC3, CASQ1, HSPB6, NEUROD4, EFNA2, CDC37, SYNGAP1, PCDHB1, KAT6A, CCL7, TAC4, AMHR2,
CA14, ALDH7A1, CCKAR, EGR1, TACR3, FGF6, ADRB1, CBX7, OR2S2, KCNMB1, RPL3L, ANO1, DDB1, OGN, FKBP8, IDO1, PLA2G2F, LHFPL2, CLDN9, TNIP1, PITX3, OR2B6, CLPX, TDRKH, OMP,
DTX2, BLCAP, ZBTB18, UGP2, SGCA, GABRQ, OR7C1, GLRA1, GLT8D2, ZIC4, CPED1, BTBD2, CHAC1, PDE7B, FGF8, TBX5, BNIP3, PDE11A, TIMM17B, GNG13, KISS1, FOXI1, DENND2B, OXCT1, NTN1,
RPL29, PSG3, HCN4, GPR68, MC3R, LALBA, MTNR1B, OR5I1, CSN1S1, DRD5, TAS2R9, IL13, TRIP10, KCNQ4, HOXB1, IL3, SSTR4, ATP2A1, HTR3B

Decreased expression (72):
- RPN1 (ribophorin I)
- FASTKD5 (FASTK mitochondrial RNA regulator 5)
- CASP7 (caspase 7)
- IARS2 (isoleucyl-tRNA synthetase 2, mitochondrial)
- SPAG4 (sperm associated antigen 4)
- SCAND1 (SCAN domain containing 1)
- CCNH (cyclin H)
- HMGCS1 (3-hydroxy-3-methylglutaryl-CoA synthase 1)
- FOS (Fos proto-oncogene, AP-1 transcription factor subunit)
- LRPAP1 (LDL receptor related protein associated protein 1)
- BPHL (biphenyl hydrolase like)
- CAB39 (calcium binding protein 39)
- HSPB1 (heat shock protein family B (small) member 1)
- FDFT1 (farnesyl-diphosphate farnesyltransferase 1)
- SMNDC1 (survival motor neuron domain containing 1)
- PECR (peroxisomal trans-2-enoyl-CoA reductase)
- ATP6V0B (ATPase H+ transporting V0 subunit b)
- LSM5 (LSM5 homolog, U6 small nuclear RNA and mRNA degradation associated)
- SLC2A6 (solute carrier family 2 member 6)
- DDB2 (damage specific DNA binding protein 2)
- EAPP (E2F associated phosphoprotein)
- CRYZ (crystallin zeta)
- YTHDF1 (YTH N6-methyladenosine RNA binding protein F1)
- RGS2 (regulator of G protein signaling 2)
- NGRN (neugrin, neurite outgrowth associated)
- NRIP1 (nuclear receptor interacting protein 1)
- ACAA1 (acetyl-CoA acyltransferase 1)
- EBNA1BP2 (EBNA1 binding protein 2)
- DECR1 (2,4-dienoyl-CoA reductase 1)
- PRCP (prolylcarboxypeptidase)
- ANKRD10 (ankyrin repeat domain 10)
- PLK1 (polo like kinase 1)
- TMEM97 (transmembrane protein 97)
- SCCPDH (saccharopine dehydrogenase (putative))
- TCTN1 (tectonic family member 1)
- GRWD1 (glutamate rich WD repeat containing 1)
- IDI1 (isopentenyl-diphosphate delta isomerase 1)
- SARAF (store-operated calcium entry associated regulatory factor)
- LRRC41 (leucine rich repeat containing 41)
- ASAH1 (N-acylsphingosine amidohydrolase 1)
- HMOX1 (heme oxygenase 1)
- HSD17B11 (hydroxysteroid 17-beta dehydrogenase 11)
- PPP2R3C (protein phosphatase 2 regulatory subunit B''gamma)
- PSMG1 (proteasome assembly chaperone 1)
- BOLA2B (bolA family member 2B)
- IGF2BP2 (insulin like growth factor 2 mRNA binding protein 2)
- HACD3 (3-hydroxyacyl-CoA dehydratase 3)
- SLC35F2 (solute carrier family 35 member F2)
- UBE2C (ubiquitin conjugating enzyme E2 C)
- HSD17B7 (hydroxysteroid 17-beta dehydrogenase 7)
- APOE (apolipoprotein E)
- NUP93 (nucleoporin 93)
- NUP85 (nucleoporin 85)
- ENY2 (ENY2 transcription and export complex 2 subunit)
- SUMF2 (sulfatase modifying factor 2)
- TAOK1 (TAO kinase 1)
- HLA-DMA (major histocompatibility complex, class II, DM alpha)
- NDFIP1 (Nedd4 family interacting protein 1)
- TBPL1 (TATA-box binding protein like 1)
- SQOR (sulfide quinone oxidoreductase)
- MSMO1 (methylsterol monooxygenase 1)
- AHR (aryl hydrocarbon receptor)
- USP22 (ubiquitin specific peptidase 22)
- SLC25A13 (solute carrier family 25 member 13)
- TOMM34 (translocase of outer mitochondrial membrane 34)
- VAT1 (vesicle amine transport 1)
- AGL (amylo-alpha-1,6-glucosidase and 4-alpha-glucanotransferase)
- PRPF4 (pre-mRNA splicing tri-snRNP complex factor PRPF4)
- SLIRP (SRA stem-loop interacting RNA binding protein)
- AXIN1 (axin 1)
- SNRPG (small nuclear ribonucleoprotein polypeptide G)
- ATP8B1 (ATPase phospholipid transporting 8B1)
